Organism: Homo sapiens
Source: Harmonizome dataset Tahoe Therapeutics Tahoe 100M Perturbation Atlas
Set type: drug perturbation
Association: gene-drug perturbation associations by differential expression of gene following drug perturbation
Measurement: gene expression by RNA-seq

Increased expression (100):
- FRMD4A (FERM domain containing 4A)
- HNRNPA2B1 (heterogeneous nuclear ribonucleoprotein A2/B1)
- FMN1 (formin 1)
- SIPA1L1 (signal induced proliferation associated 1 like 1)
- FNDC3B (fibronectin type III domain containing 3B)
- ABTB2 (ankyrin repeat and BTB domain containing 2)
- ZC3HAV1 (zinc finger CCCH-type containing, antiviral 1)
- ZSWIM6 (zinc finger SWIM-type containing 6)
- CDK6 (cyclin dependent kinase 6)
- IFI6 (interferon alpha inducible protein 6)
- LPP (LIM domain containing preferred translocation partner in lipoma)
- RUNX1 (RUNX family transcription factor 1)
- DST (dystonin)
- SFPQ (splicing factor proline and glutamine rich)
- TRIO (trio Rho guanine nucleotide exchange factor)
- LDHA (lactate dehydrogenase A)
- ATXN1 (ataxin 1)
- PDE4D (phosphodiesterase 4D)
- AKAP13 (A-kinase anchoring protein 13)
- OSBPL10 (oxysterol binding protein like 10)
- ROBO1 (roundabout guidance receptor 1)
- NAP1L1 (nucleosome assembly protein 1 like 1)
- MACF1 (microtubule actin crosslinking factor 1)
- ARIH1 (ariadne RBR E3 ubiquitin protein ligase 1)
- NPM1 (nucleophosmin 1)
- RNF213 (ring finger protein 213)
- FMNL2 (formin like 2)
- SP100 (SP100 nuclear body protein)
- EXT1 (exostosin glycosyltransferase 1)
- NAV1 (neuron navigator 1)
- PLAT (plasminogen activator, tissue type)
- ARHGAP26 (Rho GTPase activating protein 26)
- CYTH3 (cytohesin 3)
- NUCKS1 (nuclear casein kinase and cyclin dependent kinase substrate 1)
- PITPNC1 (phosphatidylinositol transfer protein cytoplasmic 1)
- DSCAM (DS cell adhesion molecule)
- WWOX (WW domain containing oxidoreductase)
- CLIC4 (CLIC family member 4)
- HDAC9 (histone deacetylase 9)
- PTK2 (protein tyrosine kinase 2)
- FLNB (filamin B)
- NIBAN2 (niban apoptosis regulator 2)
- VCL (vinculin)
- DOCK5 (dedicator of cytokinesis 5)
- SMAD3 (SMAD family member 3)
- ITGA3 (integrin subunit alpha 3)
- TANC1 (tetratricopeptide repeat, ankyrin repeat and coiled-coil containing 1)
- ANLN (anillin, actin binding protein)
- PIK3R3 (phosphoinositide-3-kinase regulatory subunit 3)
- EIF2AK2 (eukaryotic translation initiation factor 2 alpha kinase 2)
- IFIH1 (interferon induced with helicase C domain 1)
- CENPF (centromere protein F)
- KTN1 (kinectin 1)
- MAP4K4 (mitogen-activated protein kinase kinase kinase kinase 4)
- PARP14 (poly(ADP-ribose) polymerase family member 14)
- MACROD2 (mono-ADP ribosylhydrolase 2)
- ASPM (assembly factor for spindle microtubules)
- CTTN (cortactin)
- SYNE2 (spectrin repeat containing nuclear envelope protein 2)
- CEMIP2 (cell migration inducing hyaluronidase 2)
- PPFIBP1 (PPFIB scaffold protein 1)
- ZNF608 (zinc finger protein 608)
- ERBIN (erbb2 interacting protein)
- TEAD1 (TEA domain transcription factor 1)
- UACA (uveal autoantigen with coiled-coil domains and ankyrin repeats)
- SERPINE1 (serpin family E member 1)
- IFI44L (interferon induced protein 44 like)
- FGGY (FGGY carbohydrate kinase domain containing)
- CTBP2 (C-terminal binding protein 2)
- ATRX (ATRX chromatin remodeler)
- ETV6 (ETS variant transcription factor 6)
- GALNT2 (polypeptide N-acetylgalactosaminyltransferase 2)
- RIGI (RNA sensor RIG-I)
- ST3GAL6 (ST3 beta-galactoside alpha-2,3-sialyltransferase 6)
- FRMD5 (FERM domain containing 5)
- PUM1 (pumilio RNA binding family member 1)
- PARP9 (poly(ADP-ribose) polymerase family member 9)
- CHD1 (chromodomain helicase DNA binding protein 1)
- UBR5 (ubiquitin protein ligase E3 component n-recognin 5)
- RANGAP1 (Ran GTPase activating protein 1)
- COG5 (component of oligomeric golgi complex 5)
- GLS2 (glutaminase 2)
- SHC4 (SHC adaptor protein 4)
- EFNA5 (ephrin A5)
- ACTN1 (actinin alpha 1)
- HIVEP3 (HIVEP zinc finger 3)
- RPS3 (ribosomal protein S3)
- AMOTL1 (angiomotin like 1)
- BPTF (bromodomain PHD finger transcription factor)
- DNAJC5 (DnaJ heat shock protein family (Hsp40) member C5)
- TJP1 (tight junction protein 1)
- ZEB2 (zinc finger E-box binding homeobox 2)
- PMP22 (peripheral myelin protein 22)
- IFI16 (interferon gamma inducible protein 16)
- RABGAP1L (RAB GTPase activating protein 1 like)
- RABGEF1 (RAB guanine nucleotide exchange factor 1)
- ASAP2 (ArfGAP with SH3 domain, ankyrin repeat and PH domain 2)
- ARID1B (AT-rich interaction domain 1B)
- ZFAND3 (zinc finger AN1-type containing 3)
- B2M (beta-2-microglobulin)

Decreased expression (100):
- FN1 (fibronectin 1)
- GAPDH (glyceraldehyde-3-phosphate dehydrogenase)
- HSPA5 (heat shock protein family A (Hsp70) member 5)
- MT2A (metallothionein 2A)
- LSAMP (limbic system associated membrane protein)
- GOLGA4 (golgin A4)
- EIF1 (eukaryotic translation initiation factor 1)
- PKM (pyruvate kinase M1/2)
- RPLP1 (ribosomal protein lateral stalk subunit P1)
- LOC112694756 (uncharaterized LOC112694756)
- PMEL (premelanosome protein)
- EEF2 (eukaryotic translation elongation factor 2)
- HSP90B1 (heat shock protein 90 beta family member 1)
- GBE1 (1,4-alpha-glucan branching enzyme 1)
- IMMP2L (inner mitochondrial membrane peptidase subunit 2)
- ICAM1 (intercellular adhesion molecule 1)
- PDIA3 (protein disulfide isomerase family A member 3)
- GARS1 (glycyl-tRNA synthetase 1)
- RPL34 (ribosomal protein L34)
- SQSTM1 (sequestosome 1)
- TMSB10 (thymosin beta 10)
- TXNRD1 (thioredoxin reductase 1)
- NRG3 (neuregulin 3)
- MATR3 (matrin 3)
- MAP1LC3B (microtubule associated protein 1 light chain 3 beta)
- RPL12 (ribosomal protein L12)
- SREBF2 (sterol regulatory element binding transcription factor 2)
- RAB7A (RAB7A, member RAS oncogene family)
- CLINT1 (clathrin interactor 1)
- SERPINA3 (serpin family A member 3)
- FTL (ferritin light chain)
- CADM1 (cell adhesion molecule 1)
- ARPC2 (actin related protein 2/3 complex subunit 2)
- RPS23 (ribosomal protein S23)
- RPL32 (ribosomal protein L32)
- RPS6 (ribosomal protein S6)
- RPL23 (ribosomal protein L23)
- PHF3 (PHD finger protein 3)
- INPP5F (inositol polyphosphate-5-phosphatase F)
- MMP12 (matrix metallopeptidase 12)
- IL1RAP (interleukin 1 receptor accessory protein)
- RPL36 (ribosomal protein L36)
- FILIP1 (filamin A interacting protein 1)
- KAZN (kazrin, periplakin interacting protein)
- SERPINE2 (serpin family E member 2)
- GPNMB (glycoprotein nmb)
- ROBO2 (roundabout guidance receptor 2)
- ERO1A (endoplasmic reticulum oxidoreductase 1 alpha)
- RPL35A (ribosomal protein L35a)
- ZNF654 (zinc finger protein 654)
- ARHGAP5 (Rho GTPase activating protein 5)
- PRAME (PRAME nuclear receptor transcriptional regulator)
- PHLDA1 (pleckstrin homology like domain family A member 1)
- RLIM (ring finger protein, LIM domain interacting)
- JMJD1C (jumonji domain containing 1C)
- RAB1A (RAB1A, member RAS oncogene family)
- UBE2E2 (ubiquitin conjugating enzyme E2 E2)
- VDAC1 (voltage dependent anion channel 1)
- VIM (vimentin)
- DDX17 (DEAD-box helicase 17)
- PNISR (PNN interacting serine and arginine rich protein)
- RPL36A (ribosomal protein L36a)
- BIRC6 (baculoviral IAP repeat containing 6)
- LINGO2 (leucine rich repeat and Ig domain containing 2)
- RPS14 (ribosomal protein S14)
- NGLY1 (N-glycanase 1)
- TAX1BP1 (Tax1 binding protein 1)
- RPS29 (ribosomal protein S29)
- MT1X (metallothionein 1X)
- MAP4 (microtubule associated protein 4)
- RPL35 (ribosomal protein L35)
- SLC38A1 (solute carrier family 38 member 1)
- SLC25A36 (solute carrier family 25 member 36)
- CXCL8 (C-X-C motif chemokine ligand 8)
- HSPA9 (heat shock protein family A (Hsp70) member 9)
- CCT6A (chaperonin containing TCP1 subunit 6A)
- HSPA8 (heat shock protein family A (Hsp70) member 8)
- ITGB1 (integrin subunit beta 1)
- P4HA1 (prolyl 4-hydroxylase subunit alpha 1)
- BHLHE40 (basic helix-loop-helix family member e40)
- LGALS3BP (galectin 3 binding protein)
- CLEC2D (C-type lectin domain family 2 member D)
- RPS20 (ribosomal protein S20)
- RSL1D1 (ribosomal L1 domain containing 1)
- FAM219A (family with sequence similarity 219 member A)
- NBPF8 (NBPF member 8)
- DIAPH2 (diaphanous related formin 2)
- TUBB (tubulin beta class I)
- PRKRIP1 (PRKR interacting protein 1)
- P4HB (prolyl 4-hydroxylase subunit beta)
- ZNF121 (zinc finger protein 121)
- RPL14 (ribosomal protein L14)
- POM121C (POM121 transmembrane nucleoporin C)
- RPS21 (ribosomal protein S21)
- A2M (alpha-2-macroglobulin)
- AKAP12 (A-kinase anchoring protein 12)
- RPS27 (ribosomal protein S27)
- CHCHD2 (coiled-coil-helix-coiled-coil-helix domain containing 2)
- DDX24 (DEAD-box helicase 24)
- ZNF292 (zinc finger protein 292)

Gene set: Norepinephrine (hydrochloride)_SK-MEL-2
Norepinephrine (hydrochloride) perturbation in SK-MEL-2 cell line (Tahoe Therapeutics)
